# BD-59-TG01_1uM

Organism: Homo sapiens
Source: Harmonizome dataset NIBR DRUG-seq U2OS MoA Box Gene Expression Profiles
Set type: drug perturbation
Association: gene-drug perturbation associations by differential expression of gene following drug perturbation
Measurement: gene expression by RNA-seq

Dose=1uM, 4-(2'-methoxyphenyl)-1-(2'-(N-(2''-pyridinyl)-4-iodobenzamido)ethyl)piperazine, alpha-Adrenoceptor Antagonists targeting ADRA1B (Novartis, 4658)

Increased expression (3):
RHOG TMEM258 RPL35

Link: https://pubchem.ncbi.nlm.nih.gov/compound/4658
